Organism: Mus musculus
Source: Enrichr library RNAseq Automatic GEO Signatures Mouse
Set type: genes differentially expressed between conditions of a GEO RNA-seq study

Up-regulated or higher (250):
Abcc1, Abcc4, Abr, Acsl3, Acss2, Adamts14, Adh7, Ahnak2, AI607873, Akr1c18, Ampd3, Angptl2, Angptl6, Ankrd33b, Anpep, Por, Arhgap22, Arhgap44, Atf3, Atp13a4, Atp6v1b2, Avil, B4galt5, B4galt7, Bckdha,
Bcl6b, Blvrb, Bmp2, Bri3bp, Btg1, Ca6, Camk1d, Cat, Cbr3, Cd109, Cd9, Cdt1, Chac1, Chchd10, Clcn7, Cln8, Cnppd1, Cpeb1, Creg1, Ctns, Ctsk, Cxadr, Cyp51, Ddit4l, Ddx3y,
Dhcr24, Dlg2, Dpp7, Dusp10, Dusp18, Dusp5, Dvl2, Ecel1, Egr1, Eif2s3y, Elovl6, Emp2, Enpp2, Eps8, Ereg, Fads1, Fasn, Fdft1, Fetub, Fosl1, Gadd45a, Gbe1, Gclc, Gclm, Gdf15,
Gdnf, Gem, Gfra1, Gga2, Gla, Glo1-ps, Gm15459, Gm16867, Gna13, Gnb4, Gnpda1, Gpc1, Gpnmb, Gpr137b, Grem1, Gss, Gsta3, Gsta4, Gsto1, Gstp2, Gsr, Havcr2, Heph, Hid1, Hmga1,
Hmga2, Hmgcr, Hmox1, Hvcn1, Idi1, Ifrd1, Igf2bp2, Il11, Il1rl1, Insig1, Itgb3, Itgb7, Jmjd1c, Kdm5d, Kdsr, Kif1a, Kif2a, Klhl24, Klk9, Layn, Lgals3, Lhfpl2, Lif, Lpin1, Lpin3,
Lrp13, Lrp8, Lss, Fez1, Mafg, Map7d2, Mex3b, Mmd, Mmp13, Mmp2, Mnt, Mpzl1, Mroh1, Msmo1, Mt1, Mt2, Mvd, Ndc1, Nedd4l, Neu1, Nhsl3, Npc1, Nppb, Nqo1, Nrcam,
Nrip2, Nrp2, Nt5e, Ntm, Nwd2, Ogdhl, Osbpl2, Osgin1, Parvb, Pcsk9, Pcyt2, Pgd, Phlda1, Pip4p1, Pla2g4a, Plat, Plin2, Plscr1, Plxdc1, Ppef1, Ppfibp2, Ppm1h, Ppp1r15a, Prdx1, Prdx6,
Prkg2, Prl2c2, Prl2c3, Procr, Prr32, Ptgir, Ptgr3, Ptgs2, Qpct, Rab15, Ralgds, Rbpj, Retreg2, Rgmb, Rgs2, Rragd, Sack1f, Scd2, Scly, Serpina3n, Aig1, Spp1, Sh2d6, Slc20a1, Slc20a2,
Slc22a23, Slc22a4, Slc25a37, Slc25a44, Slc27a1, Slc38a7, Slc48a1, Slc4a8, Slc6a8, Slc6a9, Slc7a11, Smox, Snn, Acat2, Xdh, Sord, Sphk1, Spry2, Sqle, Sqor, Sqstm1, Srgap1, Srgap3, Srxn1, Star, Steap3,
Syngr1, Syt4, Tbc1d15, Tbc1d17, Tenm4, Tgif1, Tlr4, Tmem179, Tmem268, Tnfaip2, Tnfrsf26, Tpp1, Tshz1, Txnrd1, Uap1l1, Ubc, Uty, Vash2, Vat1, Vat1l, Washc2, Wdr81, Zfand2a, Zfyve26

Down-regulated or lower (250):
Maob, Cnn1, Tent5b, Rsu1, Cxcl12, Tgfb3, 2310022B05Rik, Csrp1, Nuak2, Myh11, Igfbp4, Kif26b, Palmd, Sipa1l1, Ccn2, Gpx3, Rrm1, Col5a2, Gm13394, Fndc1, Arhgap42, Tgfbr2, Atp6-ps, Slc1a6, Gdf6,
Usp18, Vcl, Arf2, Abi3bp, Arl5a, Pdgfd, Ctnnal1, Cdc42ep2, Ptx3, Vgll3, Gpc4, Serpinb9b, Cfap100, Gbp3, Scn7a, Myl12a, Ube2l6, Dusp1, Tgfb2, Mid1, Spry1, Palld, Ncam1, Jph2, Cxcl14,
Ucp2, Ctss, Igfbp2, Stat1, Cxcl5, Crispld2, Actb, Dstn, Phldb2, Ccn4, Efnb1, Fzd2, Synpo2, Rftn1, Kank4, Gadd45g, Fhl1, Fmod, Efemp1, Synpo, Tnc, Basp1, Cdkn1c, Lbp, Bcam,
Vsir, Lurap1l, Myl9, Acta2, Slit3, Isg15, Lum, Meox2, Nuak1, Rasl12, Tinagl1, Fam20a, Trim30a, Lmod1, Lima1, Fhl2, Gabra3, Pygl, Ms4a4d, Actn1, Galnt17, Tpm2, Osr1, Il6, Tns1,
Amotl2, Ccn1, Cnn2, Thbs1, Bdnf, Selenop, Ctps1, Fst, Sod3, Gulp1, Rasl11a, Ap2a2, Lgals9, Siglecg, Prkab2, Rigi, Pdlim2, Ntn4, Fzd5, Msrb3, Prss23, Serping1, Irf7, Serpine1, Pdlim5,
P2ry14, Galnt18, Col8a1, Itga11, Mylk, Cmah, Medag, Txnip, Dio3, Rgcc, Cpm, Sp100, Ccn5, Creb3l1, Col3a1, Limch1, 2900026A02Rik, Tgfb1i1, Adamts5, Sulf1, Olfml2b, Cfb, Rhoj, Grk5, Npr3,
Krt19, Trabd2b, Aoc3, C2, Tcaf2, Trim30d, Pmp22, Ccdc9b, Igf1, Srf, Gas6, Ephb2, Tpm4, Tuba1b, 2610008E11Rik, Prelp, Cebpd, Irgm1, Peg10, Ddah1, Tuba1a, P4ha2, C3, Sfrp1, Cemip,
Vdr, Lims2, Npy1r, Podn, Bok, Itga9, Actg1, Gbp2, Fibin, Tmem119, Srpx, Eya2, Tagln, Itga1, Tpm1, Pdgfrl, Slc24a3, Lyz2, Plac8, F3, Lox, Ifit3, Agtr1a, Zyx, Ehd2,
Xaf1, Nacad, Calhm5, Actg2, Ccl11, Rgs8, Samhd1, Sertad4, Fbln5, Sp110, Tnfrsf11b, Cav1, Irgm2, Pex5l, Ccnd3, Ccnyl1, P4ha3, Oasl2, Ccl6, Hacd4, Susd2, Filip1l, Ccdc80, Stbd1, Vegfd,
Dact3, Mfap5, Klf2, Ccn3, Cd248, Id4, Tgm2, Atoh8, Fgd3, Adm, Fstl1, Emb, Nexn, Id3, Plcb4, Fscn1, Krt7, Ajuba, Ifit1, Ackr3, Mpeg1, Cpxm2, Cavin2, Plau, Parm1

Set: Remodellers Brg1 Bptf Braf-Driven GSE129620 2
Study: GSE129620
